LY2584702
Homo sapiens, Harmonizome dataset DeepCoverMOA Drug Mechanisms of Action

Link: https://pubchem.ncbi.nlm.nih.gov/compound/25118925
Set type: drug perturbation
Association: gene-small molecule associations by differential expression of gene following small molecule perturbation
Measurement: protein expression by mass spectrometry

High expression (99):
- DEPDC7 (DEP domain containing 7)
- APOE (apolipoprotein E)
- HMCN1 (hemicentin 1)
- C7 (complement C7)
- PDCD4 (programmed cell death 4)
- TMUB1 (transmembrane and ubiquitin like domain containing 1)
- NR1D2 (nuclear receptor subfamily 1 group D member 2)
- GREB1 (growth regulating estrogen receptor binding 1)
- PPCDC (phosphopantothenoylcysteine decarboxylase)
- HBA1 (hemoglobin subunit alpha 1)
- DNAL4 (dynein axonemal light chain 4)
- MOSPD3 (motile sperm domain containing 3)
- ACVR1B (activin A receptor type 1B)
- PTPN21 (protein tyrosine phosphatase non-receptor type 21)
- JRK (Jrk helix-turn-helix protein)
- PLIN2 (perilipin 2)
- MNX1 (motor neuron and pancreas homeobox 1)
- NDUFAB1 (NADH:ubiquinone oxidoreductase subunit AB1)
- ERH (ERH mRNA splicing and mitosis factor)
- MAP3K2 (mitogen-activated protein kinase kinase kinase 2)
- LMX1B (LIM homeobox transcription factor 1 beta)
- EIF4EBP1 (eukaryotic translation initiation factor 4E binding protein 1)
- KLHL36 (kelch like family member 36)
- FANCC (FA complementation group C)
- TMOD2 (tropomodulin 2)
- MUTYH (mutY DNA glycosylase)
- TLE5 (TLE family member 5, transcriptional modulator)
- CFAP418 (cilia and flagella associated protein 418)
- FAM193B (family with sequence similarity 193 member B)
- BTBD3 (BTB domain containing 3)
- XTBD1 (XRN2 binding domain containing 1)
- TMEM63C (transmembrane protein 63C)
- SMO (smoothened, frizzled class receptor)
- CEMIP (cell migration inducing hyaluronidase 1)
- SS18 (SS18 subunit of BAF chromatin remodeling complex)
- GLRX5 (glutaredoxin 5)
- ZC3H12A (zinc finger CCCH-type containing 12A)
- TIMM8A (translocase of inner mitochondrial membrane 8A)
- TRPM7 (transient receptor potential cation channel subfamily M member 7)
- NRBP2 (nuclear receptor binding protein 2)
- SIVA1 (SIVA1 apoptosis inducing factor)
- YAF2 (YY1 associated factor 2)
- PHYH (phytanoyl-CoA 2-hydroxylase)
- SRR (serine racemase)
- MED22 (mediator complex subunit 22)
- RCBTB1 (RCC1 and BTB domain containing protein 1)
- SERPINC1 (serpin family C member 1)
- ABLIM3 (actin binding LIM protein family member 3)
- BHLHA15 (basic helix-loop-helix family member a15)
- TRPT1 (tRNA phosphotransferase 1)
- COX5A (cytochrome c oxidase subunit 5A)
- RBL2 (RB transcriptional corepressor like 2)
- F10 (coagulation factor X)
- SRD5A3 (steroid 5 alpha-reductase 3)
- LRP11 (LDL receptor related protein 11)
- LAMB2 (laminin subunit beta 2)
- AP5S1 (adaptor related protein complex 5 subunit sigma 1)
- SEL1L3 (SEL1L family member 3)
- FASTK (Fas activated serine/threonine kinase)
- SOX4 (SRY-box transcription factor 4)
- TACSTD2 (tumor associated calcium signal transducer 2)
- ZNF236 (zinc finger protein 236)
- IMMP2L (inner mitochondrial membrane peptidase subunit 2)
- SPRED2 (sprouty related EVH1 domain containing 2)
- COMMD8 (COMM domain containing 8)
- IL27RA (interleukin 27 receptor subunit alpha)
- TIMM8B (translocase of inner mitochondrial membrane 8 homolog B)
- SYNE4 (spectrin repeat containing nuclear envelope family member 4)
- KDELR3 (KDEL endoplasmic reticulum protein retention receptor 3)
- AMDHD2 (amidohydrolase domain containing 2)
- MRFAP1 (Morf4 family associated protein 1)
- PREX1 (phosphatidylinositol-3,4,5-trisphosphate dependent Rac exchange factor 1)
- TPK1 (thiamin pyrophosphokinase 1)
- KBTBD4 (kelch repeat and BTB domain containing 4)
- NTAN1 (N-terminal asparagine amidase)
- ANXA1 (annexin A1)
- DNAH5 (dynein axonemal heavy chain 5)
- ENTPD2 (ectonucleoside triphosphate diphosphohydrolase 2)
- PKD2 (polycystin 2, transient receptor potential cation channel)
- TLE2 (TLE family member 2, transcriptional corepressor)
- RPS13 (ribosomal protein S13)
- GALNT5 (polypeptide N-acetylgalactosaminyltransferase 5)
- ZMAT3 (zinc finger matrin-type 3)
- OSGEPL1 (O-sialoglycoprotein endopeptidase like 1)
- FBXL6 (F-box and leucine rich repeat protein 6)
- RTEL1 (regulator of telomere elongation helicase 1)
- STARD3 (StAR related lipid transfer domain containing 3)
- EXD2 (exonuclease 3'-5' domain containing 2)
- COMTD1 (catechol-O-methyltransferase domain containing 1)
- CLTB (clathrin light chain B)
- DPY30 (dpy-30 histone methyltransferase complex regulatory subunit)
- FKBP8 (FKBP prolyl isomerase 8)
- ZNF814 (zinc finger protein 814)
- CKS2 (CDC28 protein kinase regulatory subunit 2)
- DDTL (D-dopachrome tautomerase like)
- SLC25A39 (solute carrier family 25 member 39)
- MACC1 (MET transcriptional regulator MACC1)
- GID8 (GID complex subunit 8 homolog)
- SASH1 (SAM and SH3 domain containing 1)

Low expression (99):
- DNAH12 (dynein axonemal heavy chain 12)
- PIP (prolactin induced protein)
- KMT2B (lysine methyltransferase 2B)
- ZG16B (zymogen granule protein 16B)
- TRAK2 (trafficking kinesin protein 2)
- ADCY10 (adenylate cyclase 10)
- LRP1 (LDL receptor related protein 1)
- CHAC1 (ChaC glutathione specific gamma-glutamylcyclotransferase 1)
- HEMK2 (HemK methyltransferase 2, ETF1 glutamine and histone H4 lysine)
- TBC1D32 (TBC1 domain family member 32)
- TYW2 (tRNA wybutosine-synthesizing protein 2)
- VIM (vimentin)
- FICD (FIC domain protein adenylyltransferase)
- NDFIP2 (Nedd4 family interacting protein 2)
- CNTRL (centriolin)
- WBP2 (WW domain binding protein 2)
- DXO (decapping exoribonuclease)
- SHC4 (SHC adaptor protein 4)
- ZRANB1 (zinc finger RANBP2-type containing 1)
- NRP1 (neuropilin 1)
- SLC35F2 (solute carrier family 35 member F2)
- UNC13C (unc-13 homolog C)
- SESN2 (sestrin 2)
- PPP1R2 (protein phosphatase 1 regulatory inhibitor subunit 2)
- SMOX (spermine oxidase)
- FTH1 (ferritin heavy chain 1)
- ABCC5 (ATP binding cassette subfamily C member 5)
- GSE1 (Gse1 coiled-coil protein)
- DCBLD1 (discoidin, CUB and LCCL domain containing 1)
- MYH2 (myosin heavy chain 2)
- ITGB8 (integrin subunit beta 8)
- PLEKHA6 (pleckstrin homology domain containing A6)
- TANK (TRAF family member associated NFKB activator)
- CMIP (c-Maf inducing protein)
- IFRD1 (interferon related developmental regulator 1)
- CADPS2 (calcium dependent secretion activator 2)
- ARHGEF35 (Rho guanine nucleotide exchange factor 35)
- SLC6A9 (solute carrier family 6 member 9)
- ABHD4 (abhydrolase domain containing 4, N-acyl phospholipase B)
- FBXL3 (F-box and leucine rich repeat protein 3)
- DNAH6 (dynein axonemal heavy chain 6)
- PRKCQ (protein kinase C theta)
- DLG3 (discs large MAGUK scaffold protein 3)
- RPS6KB1 (ribosomal protein S6 kinase B1)
- KIAA0930 (KIAA0930)
- BPTF (bromodomain PHD finger transcription factor)
- TSPAN5 (tetraspanin 5)
- SYTL3 (synaptotagmin like 3)
- SELENOK (selenoprotein K)
- CD82 (CD82 molecule)
- EIF1AD (eukaryotic translation initiation factor 1A domain containing)
- CBY1 (chibby 1, beta catenin antagonist)
- RASA3 (RAS p21 protein activator 3)
- CD55 (CD55 molecule (Cromer blood group))
- PLAUR (plasminogen activator, urokinase receptor)
- SLC7A11 (solute carrier family 7 member 11)
- STC2 (stanniocalcin 2)
- TGDS (TDP-glucose 4,6-dehydratase)
- BLMH (bleomycin hydrolase)
- CEP104 (centrosomal protein 104)
- RTL8C (retrotransposon Gag like 8C)
- JMJD4 (jumonji domain containing 4)
- AAGAB (alpha and gamma adaptin binding protein)
- SEC14L1 (SEC14 like lipid binding 1)
- DNAJB5 (DnaJ heat shock protein family (Hsp40) member B5)
- MYBPC1 (myosin binding protein C1)
- PFKFB1 (6-phosphofructo-2-kinase/fructose-2,6-biphosphatase 1)
- MRAS (muscle RAS oncogene homolog)
- UFC1 (ubiquitin-fold modifier conjugating enzyme 1)
- CAPZB (capping actin protein of muscle Z-line subunit beta)
- VDR (vitamin D receptor)
- CPNE5 (copine 5)
- ARHGAP45 (Rho GTPase activating protein 45)
- ASNS (asparagine synthetase (glutamine-hydrolyzing))
- ATG4C (autophagy related 4C cysteine peptidase)
- ZUP1 (zinc finger containing ubiquitin peptidase 1)
- RCN1 (reticulocalbin 1)
- PEX5 (peroxisomal biogenesis factor 5)
- LDLR (low density lipoprotein receptor)
- RNF126 (ring finger protein 126)
- TMOD1 (tropomodulin 1)
- FKBP14 (FKBP prolyl isomerase 14)
- FUBP1 (far upstream element binding protein 1)
- FAM107B (family with sequence similarity 107 member B)
- NCK1 (NCK adaptor protein 1)
- SERPINE1 (serpin family E member 1)
- TEC (tec protein tyrosine kinase)
- PIN4 (peptidylprolyl cis/trans isomerase, NIMA-interacting 4)
- PPP1R2B (PPP1R2 family member B)
- MED30 (mediator complex subunit 30)
- CDC34 (cell division cycle 34, ubiquitin conjugating enzyme)
- HNRNPR (heterogeneous nuclear ribonucleoprotein R)
- GRB2 (growth factor receptor bound protein 2)
- PTTG1IP (PTTG1 interacting protein)
- CDKN1B (cyclin dependent kinase inhibitor 1B)
- TINAGL1 (tubulointerstitial nephritis antigen like 1)
- BCL10 (BCL10 immune signaling adaptor)
- BAIAP2L1 (BAR/IMD domain containing adaptor protein 2 like 1)
- ALKBH5 (alkB homolog 5, RNA demethylase)
